# Atenolol-1000 mg/kg in CMC-Rat-Heart-1d

Organism: Rattus norvegicus
Source: Enrichr library DrugMatrix
Set type: genes differentially expressed in rat or human cells and tissues after a compound
Resource: https://ntp.niehs.nih.gov/drugmatrix/

Up-regulated or higher (266):
Acaa2, Acadl, Acadm, Acadvl, Acox1, Actn2, Adora3, Adra1b, Auh, Agrn, Akr1b1, Alas1, Aldh6a1, Alpk3, Amfr, Ankrd10, Ap1s2, Ap2m1, Arhgap21, Arl6ip5, Asxl1, Atp1b1, Atp5f1a, Atp5mc3, Atp5po,
Banf1, Bckdhb, Bpnt1, Bri3, Brox, Btbd1, C1h19orf12, C1qbp, C20h6orf136, Capn15, Casq1, Ccdc141, Ccng1, Ccnt2, Cd36, Cd63, Cept1, Chchd3, Chkb, Cidea, Cisd3, Clic2, Clns1a, Clpx, Cnot10,
Coq10a, Coq3, Cox18, Cox6a2, Cpd, Cpeb4, Cpt1b, Cryab, Cs, Cul3, Cxcl11, Cxcl9, Cycs, Cyp2e1, Dapk1, Ddc, Ddit4l, Dennd2b, Derl1, Dhrs11, Dhrs7c, Dlat, Dock9, Dram2, Dsp,
Dusp2, Ece1, Efr3a, Egln1, Eif5b-ps1, Enpep, Ephx2, Etfb, Faap24, Fabp4, Fitm2, Foxa3, Fth1, Fundc1, Fyttd1, Gabarap, Gja1, Glod5, Gpc1, Gspt1, Gstp1, Hadhb, Hand1, Hdip1, Herpud1,
Hmga2, Hmgn3, Hnrnpk, Hnrnpm, Hp1bp3, Hrc, Hrg, Idh3g, Inhbe, Ints13, Irf2bpl, Irf7, Irf9, Isg20l1, Jade1, Kat2b, Kcna2, Kgd4, Klc1, Klc4, Kmt2b, Ldb3, Ldhb, Lgalsl, LOC100125365,
LOC120101643, Lrpprc, Luc7l2, Man1c1, Mapt, Marchf6, Mavs, Mdh2, Mfn1, Miga2, Mllt6, Mlycd, Mmrn2, Morc3, Mphosph8, Mrfap1, Mrps9, Msl1, Msl2, Mtus1, Mybpc3, Myh9, Mypn, Ndel1, Ndufa5,
Nedd4, Nexn, Nfyc, Nipsnap1, Nit2, Nlgn2, Nnt, Nptxr, Obscn, Ola1, Otud4, Pabir1, Pcca, Pde4dip, Pdia3, Pdk2, Pdlim1, Pecr, Penk, Pklr, Plcg1, Pld2, Plec, Pmpca, Pnpla2,
Poglut3, Pole4, Polr3a, Popdc2, Ppfibp1, Ppp1cb, Ppp1r3c, Ppp2cb, Ppp4r3a, Prdx2, Prkar1a, Prodh1, Prph, Psmc2, Psmd11, Psmd12, Ptp4a3, Ptpa, Pts, Pyroxd2, Ramp2, Rbm39, Rbpms2, Rere, Retsat,
RGD1564906, Rheb, Rhot1, Rpl10, Rpl23, Rps3a, Rrp7a, Rtn2, Rxrg, Sars1, Schip1, Scn4a, Sctr, Sdhb, Serf2, Sesn1, Shank3, Slain2, Slc12a7, Slc25a3, Slc38a2, Slc4a1ap, Slco2b1, Slu7, Smim7,
Smpd1, Snrnp27, Snx18, Sod1, Sorbs1, Spcs3, Spop, Sptbn1, Srrm2, Srsf11, Suclg1, Swi5, Tacr1, Tcea3, Tcf4, Tfam, Tgoln2, Tie1, Tle5, Tmem14c, Tmem65, Tnf, Tns1, Tpt1, Trak1,
Trim72, Tsen34, Tspan12, Ttn, Urod, Use1, Usp14, Usp18, Vdac3, Vegfa, Vegfb, Vps29, Wdr13, Wsb2, Zfp142, Zfp36l2

Down-regulated or lower (334):
Abhd8 Abi1 Acads Acot13 Acss2 Acta1 Acta2 Akr1a1 Amhr2 Anapc11 Anapc5 Anxa1 Aoc3 Apoe Apoo Arf4 Arf5 Arid2 Asic3 Atp5f1c Atp5f1d Atp5mc1 Atp5mc2 Atp5pb Atp6v1c1
Babam2 Bhlhe41 Bola3 Bsg Btf3 Btg2 Bzw2 C18h18orf32 Calm2 Calm3 Camk1 Casq2 Cavin1 Cavin2 Cavin3 Ccn2 Ccn3 Ccnd2 Ccni Cd48 Cd74 Cdc42 Cdc50a Cdc5l Cep19
Cfap20 Churc1 Ckm Clu Cnn1 Cnn3 Cnot8 Col1a1 Col4a1 Col5a1 Col6a3 Copb2 Cops9 Copz1 Coq7 Cox17 Cox7a2l Cox8b Csde1 Csrp1 Cstb Ctbp1 Cxcl12 Cyp51 Dars1
Ddx27 Decr1 Degs1 Depp1 Dkk3 Dnaja2 Dnpep Dohh Dstn Dus1l Eef1b2 Eef1g Eef2 Efnb3 Egln3 Ehd4 Eif5 Eln Fads3 Fam162a Fam98a Fblim1 Fbln5 Fbxw11 Fgl2
Fhl1 Fhl2 Flna Gadd45a Gbe1 Gda Ghdc Glul Gnpat Grpel1 Gsta2 Guk1 Hacd1 Hadh Hcfc1r1 Hhatl Hk1 Hmgn1 Hnrnpf Hprt1 Hsbp1 Hspb6 Hspb7 Hspb8 Hspe1
Htra1 Id3 Igfbp5 Immt Inha Inpp5a Iqsec2 Itga8 Itgb1bp2 Katnbl1 Kdelr1 Klf4 Klhl41 Lamp1 Lamtor2 Lamtor4 Laptm4b Ldha Ldhal1 Lgals1 Lmod2 LOC690109 Loxl1 Lrp1 Ltap1
Ltbp4 Macrod1 Manf Mbd3 Mfap5 Mfge8 Mgp Mpc1 Mrpl16 Mrpl17 Mrpl27 Mrpl32 Mrpl41 Mrpl45 Mrps14 Mrps16 Mrps25 Mrps5 Mrps7 Msrb1 Myh11 Myl3 Nap1l4 Napa Ndufa10l1
Ndufa3 Ndufaf8 Ndufb11 Ndufb5 Ndufb7 Ndufs7 Ndufv2 Nfib Nme1 Nme2 Nrbp2 Nsa2 Nudt4 Obscn Osbpl9 Oxa1l Pacc1 Palm2akap2 Park7 Pcbp1 Pccb Pcolce Pdk1 Pdlim3 Per1
Pfdn5 Pgap6 Phospho1 Pitpnb Pkdcc Plaa Pln Plod2 Plpp3 Plpp7 Pmp22 Pmvk Pnrc2 Popdc1 Postn Ppa1 Ppp1ca Ppp1r12c Ppp1r14c Ppp2ca Ppp2r1b Prdx1 Psma4 Psmd3 Psmd6
Psme1 Ptgis Pttg1ip Pxmp2 Rab11b Rab5if Rangrf Rarres2 Rbis Rcn3 Rela RGD1565157 Rnase4 Rnf114 Rock2 Rpl10a Rpl12 Rpl21 Rpl32 Rpl39 Rpl6 Rps10 Rps11 Rps15 Rps17
Rps19 Rps20 Rps8 Rpsa Rras2 Rtl8a S100a16 S100a4 Sae1 Sar1b Sdhd Sec11a Selenof Selenop Serpini2 Sert1 Sgcb Shmt2 Slc16a1 Slc25a4 Slc6a8 Sln Smad5 Smyd2 Snw1
Snx5 Sorbs2 Sparc Sparcl1 Spink8 Ssr2 Stat3 Stmn1 Tagln Tagln2 Taldo1 Tbca Tceal8 Tceal9 Tcp1 Timm13 Timm21 Timp2 Tln2 Tmcc2 Tmem109 Tmem38a Tmem50b Tmod1 Tnfrsf12a
Tnni3 Tpm2 Tpm4 Tppp3 Trappc10 Trappc5 Trir Trpc4ap Tsc22d1 Tsc22d4 Tspan3 Ttc1 Tuba1b Tubb4b Tubb5 Txn1 Ube2b Ube2l3 Ubqln1 Ucp2 Uqcc2 Uqcrc2 Usp5 Vamp4 Vdac2
Vim Wbp1l Wdr1 Wdr18 Wdr83os Wls Ybx1 Ywhah Zfp36l1
